Set: tridihexethyl-5067
Species: Homo sapiens
Database: Harmonizome dataset CMAP Signatures of Differentially Expressed Genes for Small Molecules
Set type: small molecule perturbation
Association: gene-small molecule associations by differential expression of gene following small molecule perturbation
Measurement: gene expression by microarray

Increased expression (96):
GCNT3 DNAJB12 PLA2G5 ADGB ATP6V0A2 IL36A OTOR CDK10 PKD1 TP63 GJA4 DSCAM LYRM9 AKAP8L EGFL7 FRMD1 SCN4A PSMB9 ATP10B APOC1 FUT6 COQ7 RYR2 ITIH2 ATP10A
TBCD CEL SIX3 TFDP3 CASP5 ABCG1 SHANK2 TRMT1 SPINK5 ZFYVE9 PYHIN1 INO80D ABCC9 CNTFR PER1 CDHR2 EYA3 CHRNA10 SCN10A ADGRB1 GRAMD1C APAF1 DOK1 ZZEF1 BAZ1B
RANBP1 MYO1B HNRNPH1 LILRB3 EML2 ITGB3 SULT1A2 EPS8L1 OMD IGFALS CHRNA4 HHAT MDM2 GPR21 AVPR1A DCTN2 TEX11 BRF1 VPS53 KCTD17 MSR1 FRMPD1 SNCG LY6G6C PHC3
CLCN7 ARHGAP44 F5 SRRT KLF4 CYBB CASS4 CHN2 CHRNA3 CACNG1 ZNF710 MMP9 DNAH9 SNRNP200 RGS12 IKZF1 GAL OBSCN BEAN1 CLEC2D FLJ11710

Decreased expression (98):
ABCA3, ABHD8, AP1G2, APOLD1, ASPSCR1, BICRA, BNC1, BOLA1, BRIP1, CD82, CENPQ, CFAP44, CHRNB1, CIDEC, CLN6, CNN1, CPNE7, CSF1R, DEPTOR, DTX4, EFNA3, EHF, EN1, EPB41L5, ETS1,
EXOSC1, FGGY, FHIP2B, GAL3ST4, GPC3, H2AC11, H2AC17, H2BC15, H2BC17, H3C3, H4C3, HAUS6, IFT54, IL15RA, IL22, INF2, ISYNA1, ITK, KCNJ2, KIF3A, KRT34, LATS1, LOC257152, LSM14B, LZTS3,
MAGEA6, MFHAS1, MRM1, MUC2, MYLIP, NDRG4, NXPH4, OR7E47P, PAK3, PDZK1, PER3, PHEX, RAB3A, RABL6, REPS2, SCARA3, SERGEF, SERPINI1, SLC25A10, SMPD2, SOD3, SPIDR, SPTBN2, SSBP3, STAG3,
STAG3L4, STBD1, STEEP1, SUV39H2, TAB1, TESK1, THBS3, TMC7, TMEM120B, TMEM242, TNFRSF14, TNFSF9, TRAF6, TRIM66, TRMT1L, TSPAN8, ZNF165, ZNF205, ZNF253, ZNF358, ZNF37BP, ZNF639, ZNF667
